Organism: Homo sapiens
Source: Enrichr library RNAseq Automatic GEO Signatures Human
Set type: genes differentially expressed between conditions of a GEO RNA-seq study

Up-regulated or higher (250):
MTCL1, BABAM1, LMO7, RDX, ADAMTS1, PXDN, CHML, NRP1, BASP1, COTL1, ELL2, TIMP2, ITGA3, POGLUT3, EFHD2, DCBLD2, ANXA3, RCN1, ARHGEF18, RAB8B, PLEC, PHLDA1, TIMP3, ITGA6, ITGB1,
BIRC2, TAOK3, BCAR3, DSG2, RAI14, PGM1, FTL, TMEM263, BCL2L1, CD59, MPRIP, F2RL1, CALR, FN1, PLS3, VIM, PKN1, EXT1, ODC1, COLGALT1, SNAPC1, IER2, SEPTIN10, CLIC4, NAV3,
RIC8A, UNC13D, APLP2, TXNRD1, ARF4, TPM4, CAVIN1, TM4SF1, FBXO28, SEPTIN11, CLDN12, FADS1, PRSS23, JAG1, TGFBR2, DDX52, AKAP12, MECOM, CHST11, NOC3L, BMAL2, PLRG1, KTN1, E2F7, ANXA2,
UACA, LAMB3, B2M, NCAPG, GBE1, NIBAN2, MAP7D3, SH3GLB1, YAP1, PRKCA, POLR3G, HLA-A, TSR1, PSME3, POFUT1, DNTTIP2, KIFC3, EIF3F, LIMA1, TIPARP, ASPH, WLS, DUSP4, LGALS1, CAPG,
LBR, IKBIP, TRIP10, SLC16A3, SPRED1, ANXA5, KIF5B, ARHGAP29, DKK1, SMURF2, SLC26A2, FERMT2, LASP1, ENC1, C12orf75, KRI1, SLC20A1, PDLIM5, TNFRSF10B, PYGL, CEP170, AHR, H3C3, KLF6, CKAP4,
PPP1CC, ARHGDIB, TMEM123, NAP1L1, SP100, ENPP1, LIMCH1, MTMR2, ITGA5, TLN1, SERTAD2, CD55, CALU, F3, SLC39A14, CAST, UAP1, GOLM1, SPTBN1, DNAJC7, CDCA7L, CCDC50, GNG12, TRIM8, TUBB6,
BMP2K, HMGA1, OXSR1, DESI2, CAPN2, ARHGEF28, LGALS3BP, LDHA, TXNDC5, CNP, BMI1, GLIPR1, SRI, CTSC, SRPK1, WDR1, ELK3, PHC2, IGFBP4, GAS6, CERK, MVP, ANKRD1, MYH9, DPYSL2,
RBFOX2, SACS, ARHGAP21, NT5E, COL8A1, AP1M1, SPATS2L, PMAIP1, EREG, QSOX1, EPHA2, GPRC5A, CDC27, IPO5, CTNNAL1, SH2B3, ANXA1, HPCAL1, ITPRID2, CDC6, GCNT2, CRIM1, GPAT3, ACSL4, LMNA,
MSN, HSPA4, NOL6, TGM2, NCEH1, NEDD4L, ZNF185, DNMBP, PPP1R15A, FRMD6, ITGA2, ALCAM, VCL, ENO1, RTN4, ERO1A, SOAT1, ECI2, TRAM2, PNPLA6, PLP2, RIN2, NR3C1, FADS2, ASXL1,
PAPSS2, SLC35F2, NOP56, SLC7A11, ADAM10, NAMPT, ERRFI1, TIMP1, MICAL2, EFTUD2, BCAT1, SDCBP, LAMC1, FARSA, HIGD1A, ETS1, IL6ST, CORO1C, MAP4K4, PRNP, MBP, ATP1B1, DDX39A, NFE2L3, DUSP5

Down-regulated or lower (250):
CMTM4, PKIB, IFT140, DNAJC22, MYB, ASS1, TSPAN13, UBL3, RMND5B, NEBL, SYTL2, TPD52L1, NPEPL1, BRWD1, MMP16, PSMD6, DGKH, GALNT6, TBC1D5, HIPK1, ATP6AP1, DCPH1, SERINC5, GSR, ATP9A,
CLU, NRIP1, KDM5B, KRT8, ATXN7L3B, DCAF11, FREM2, DLG3, TUBD1, ELF1, CBX5, HSPA1A, LLGL2, TRPS1, TBC1D9, ZMYND8, MCCC2, LRBA, NQO1, COL12A1, ELOVL7, GSTM3, RAB3D, SELENBP1, NDUFB9,
STC2, MARVELD2, PARD6B, FAM234B, BAMBI, RASEF, HACD2, MGAT4A, H1-10, IGSF3, APPBP2, DBNDD1, SLC39A6, ANGEL1, SPINT2, CREB3L4, RBM47, SEMA3C, TTF2, MYO1D, INTS2, GPR160, METRN, PATJ, TRPM7,
SYNE2, NHERF1, ZNF687, AP1M2, DNPEP, SMARCD2, BLVRB, MKRN1, LY6E, HEATR6, GAN, XBP1, TIAM1, TFAP2C, ELAPOR1, PTPA, SF3B3, PLXDC2, NINJ1, MAN1A2, TSKU, CBX2, G6PD, MAGI3, AGR2,
EEF1A2, RPS2, MYBL2, PTPRK, PPM1H, TMEM64, AMFR, BRIP1, SLC7A2, PFKL, COX6C, CXXC5, SH3GLB2, CA12, PTGFRN, BPTF, SMIM14, TOB1, SLC25A6, PRLR, EVL, SLC38A1, TSEN54, TRIM33, ARF3,
JPT2, AKT1, HMGN1, TACSTD2, WASHC5, LRATD2, MAL2, SLC6A14, GTF2IP4, MSI2, PDXDC1, RAD51C, CDH1, MRTFB, DHTKD1, GSE1, DUXAP9, ZNF736, PCK2, METRNL, SSBP2, GOLGB1, ASMTL, TPBG, SKIL,
LITAF, ANK3, MREG, TMEM150C, HOOK1, PDXK, H2AJ, ARFGEF3, DCLRE1B, THOC7, NCAM2, ZBTB37, ZNF217, STARD10, KBTBD7, PLEKHF2, ERBB3, NCOA3, EMP2, USP32, CSDE1, EFR3B, RNF139, CHD6, RHOBTB3,
ATXN7, POR, SETDB1, EEIG1, NPY1R, TPT1, FKBP4, SNRNP25, MED13, SQLE, CD164, SYAP1, ADGRV1, PPM1D, EEIG2, AVL9, ERMP1, DSP, RPS6KB1, FDFT1, NCOA2, ESRP2, KITLG, SPDEF, PBX1,
MAZ, F11R, IDH2, TBL1X, ADCY6, KRT18, PIK3R3, PKP3, RHOB, THSD4, DDR1, HSPB1, SRPK2, CGN, CPT1A, RAP2C, CLDN4, EPCAM, JUP, NUP210, SEMA3F, MYO5C, KYNU, AIF1L, KCNK6,
COL18A1, KMT2C, SYDE2, CEP15, PFDN4, NIPSNAP1, PIK3R1, CYB561, EEF2, SPATA13, BCAS3, BRI3BP, TRIM37, CD24, SCAF11, ZNF652, EXOSC6, ABAT, GTF2I, TC2N, NPDC1, NMD3, PRMT6, ZMYM2, PPM1K

Gene set: Elucidate Function Rorc Rorgamma GSE74981 3
Study: GSE74981
